Organism: Homo sapiens
Source: Harmonizome dataset Tahoe Therapeutics Tahoe 100M Perturbation Atlas
Set type: drug perturbation
Association: gene-drug perturbation associations by differential expression of gene following drug perturbation
Measurement: gene expression by RNA-seq

Increased expression (100):
- GBE1 (1,4-alpha-glucan branching enzyme 1)
- HSP90B1 (heat shock protein 90 beta family member 1)
- GOLGA4 (golgin A4)
- P4HB (prolyl 4-hydroxylase subunit beta)
- HSPA5 (heat shock protein family A (Hsp70) member 5)
- P4HA1 (prolyl 4-hydroxylase subunit alpha 1)
- RPL4 (ribosomal protein L4)
- RUNX1 (RUNX family transcription factor 1)
- POLR2A (RNA polymerase II subunit A)
- SEC24A (SEC24 homolog A, COPII component)
- NPM1 (nucleophosmin 1)
- LRRC23 (leucine rich repeat containing 23)
- CEMIP2 (cell migration inducing hyaluronidase 2)
- INTS6 (integrator complex subunit 6)
- ERO1A (endoplasmic reticulum oxidoreductase 1 alpha)
- TMF1 (TATA element modulatory factor 1)
- ZNF638 (zinc finger protein 638)
- FHIP1A (FHF complex subunit HOOK interacting protein 1A)
- AKAP9 (A-kinase anchoring protein 9)
- COG6 (component of oligomeric golgi complex 6)
- PDIA4 (protein disulfide isomerase family A member 4)
- RIPK1 (receptor interacting serine/threonine kinase 1)
- SPTAN1 (spectrin alpha, non-erythrocytic 1)
- HSP90AA1 (heat shock protein 90 alpha family class A member 1)
- SEC24D (SEC24 homolog D, COPII component)
- ZSWIM6 (zinc finger SWIM-type containing 6)
- RAB7A (RAB7A, member RAS oncogene family)
- KDM4C (lysine demethylase 4C)
- HSP90AB1 (heat shock protein 90 alpha family class B member 1)
- BNIP3L (BCL2 interacting protein 3 like)
- SLC9A1 (solute carrier family 9 member A1)
- BRD2 (bromodomain containing 2)
- TMTC2 (transmembrane O-mannosyltransferase targeting cadherins 2)
- CALU (calumenin)
- SEC31A (SEC31 homolog A, COPII component)
- PFKFB4 (6-phosphofructo-2-kinase/fructose-2,6-biphosphatase 4)
- MON2 (MON2 regulator of endosome-to-Golgi trafficking)
- PABPC1 (poly(A) binding protein cytoplasmic 1)
- ARFGEF3 (ARFGEF family member 3)
- BHLHE40 (basic helix-loop-helix family member e40)
- RPS2 (ribosomal protein S2)
- IFIH1 (interferon induced with helicase C domain 1)
- EIF4G2 (eukaryotic translation initiation factor 4 gamma 2)
- SLC2A1 (solute carrier family 2 member 1)
- PCBP2 (poly(rC) binding protein 2)
- HERPUD1 (homocysteine inducible ER protein with ubiquitin like domain 1)
- SCARB1 (scavenger receptor class B member 1)
- PHF3 (PHD finger protein 3)
- HELZ (helicase with zinc finger)
- GTF2B (general transcription factor IIB)
- RNMT (RNA guanine-7 methyltransferase)
- RNF24 (ring finger protein 24)
- SRP54 (signal recognition particle 54)
- RABGEF1 (RAB guanine nucleotide exchange factor 1)
- CCDC186 (coiled-coil domain containing 186)
- APLP2 (amyloid beta precursor like protein 2)
- FOSB (FosB proto-oncogene, AP-1 transcription factor subunit)
- LYSMD3 (LysM domain containing 3)
- ATF3 (activating transcription factor 3)
- PLOD2 (procollagen-lysine,2-oxoglutarate 5-dioxygenase 2)
- EEF1A1 (eukaryotic translation elongation factor 1 alpha 1)
- KIAA1217 (KIAA1217)
- HOMER1 (homer scaffold protein 1)
- TTC3 (tetratricopeptide repeat domain 3)
- UGDH (UDP-glucose 6-dehydrogenase)
- SON (SON DNA and RNA binding protein)
- SUCO (SUN domain containing ossification factor)
- EFNB2 (ephrin B2)
- RPL3 (ribosomal protein L3)
- YEATS2 (YEATS domain containing 2)
- IFRD1 (interferon related developmental regulator 1)
- SPTY2D1 (SPT2 chromatin protein domain containing 1)
- HSPH1 (heat shock protein family H (Hsp110) member 1)
- PPP1R15A (protein phosphatase 1 regulatory subunit 15A)
- FNIP1 (folliculin interacting protein 1)
- SGMS2 (sphingomyelin synthase 2)
- AFMID (arylformamidase)
- PIK3R3 (phosphoinositide-3-kinase regulatory subunit 3)
- HIVEP2 (HIVEP zinc finger 2)
- PTPRJ (protein tyrosine phosphatase receptor type J)
- PIK3C2A (phosphatidylinositol-4-phosphate 3-kinase catalytic subunit type 2 alpha)
- PFKFB3 (6-phosphofructo-2-kinase/fructose-2,6-biphosphatase 3)
- ELP2 (elongator acetyltransferase complex subunit 2)
- RAB1A (RAB1A, member RAS oncogene family)
- POU2F2 (POU class 2 homeobox 2)
- TMEM14B (transmembrane protein 14B)
- KDM3B (lysine demethylase 3B)
- NFKBIZ (NFKB inhibitor zeta)
- INTS4 (integrator complex subunit 4)
- DNAJA1 (DnaJ heat shock protein family (Hsp40) member A1)
- INSIG2 (insulin induced gene 2)
- NBAS (NBAS subunit of NRZ tethering complex)
- FBXO32 (F-box protein 32)
- ADARB1 (adenosine deaminase RNA specific B1)
- UBC (ubiquitin C)
- CCNG2 (cyclin G2)
- SDC4 (syndecan 4)
- GOLGB1 (golgin B1)
- KAZN (kazrin, periplakin interacting protein)
- KMT2E (lysine methyltransferase 2E (inactive))

Decreased expression (100):
FAT1, TMSB10, PTMA, GAPDH, AHNAK, TPT1, MKI67, TPM4, TOP2A, NDRG1, NFAT5, SERINC5, KRT18, ERRFI1, ENO1, MT2A, RAD51B, RPS8, ACTG1, LDHA, CENPF, RPL35A, HNRNPA2B1, RPS6, SCD,
PGK1, RPS12, KRT8, YWHAZ, PKM, RPLP1, MSI2, PRKDC, MED13L, HMGB2, RPLP2, IMMP2L, DIAPH3, SPTBN1, SLC38A2, DLG1, POTEF, S100A10, MACF1, VCL, TUBB4B, HNRNPU, APBB2, RPS3, ACTN4,
TPI1, TENM3, TUBB, NUCKS1, HMGA2, CADPS, KPNB1, EPCAM, ARL6IP1, EZR, RPS13, RPL37A, SPIDR, VTI1A, MGAT5, AGAP1, SMC4, TUBA1B, BCL2L1, RPS25, ITGB4, RPL34, RPL36, DOCK1, PHLDA1,
RPL35, HLA-B, ASPM, FHIT, SLC38A1, UBE2E2, EGFR, HMGB1, HSPD1, KRT19, CCND1, RPS29, FAF1, RPL36A, DCBLD2, RPL19, RPL12, EIF1, FLNB, ANK3, S100A9, CUX1, WWOX, LPP, RPL31

Gene list: Belumosudil (mesylate)_HCT15
Belumosudil (mesylate) perturbation in HCT15 cell line (Tahoe Therapeutics)
